# TCF12

Organism: Homo sapiens
Source: ChEA3 benchmark signatures
Content: genes that change after knockdown of a transcription factor in a lymphoblastoid line

Genes (600):
AASDH, ABHD6, ACADVL, ACCS, ACIN1, ACOX1, ADGRE5, ADM, AEN, AFF1, AFG3L1P, AFG3L2, AIMP2, AKAP5, AMACR, ANG, ANKRD10, ANKRD13C-DT, ANKRD37, ANKZF1, AP1B1, AP1G1, APOBEC3H, ARFGAP2, ARFIP1,
ARHGAP23, ARHGEF19, ARHGEF39, ARID5B, ARL5A, ARMC1, ARPC1A, ASCL1, ATG16L1, ATL1, ATP4A, ATP5MF, ATXN1, AXIN1, B9D1, BATF3, BBS7, BCAP29, BCAR3, BCL11A, BHLHE41, BMF, BMP2, BRPF1, BTBD7,
BTD, BTN2A2, BTN3A2, C12orf75, C1GALT1, C1orf52, C4BPB, CA12, CALU, CAMP, CARD8, CCDC126, CCDC134, CCDC198, CCR1, CCR10, CD27, CD300A, CD320, CD38, CD69, CD83, CD86, CD9, CDC42EP4,
CDC42EP5, CDCP1, CDH15, CDH16, CEBPB, CHMP5, CHRAC1, CLCF1, CLDN15, CLIP4, CNDP2, CNIH1, CNOT6, CNR1, CNTNAP1, CNTRL, COCH, COL5A1, COL9A2, COMMD7, COPB2, COPG1, COPS7B, COQ2, COQ7,
CPSF4, CREB3L2, CREBBP, CRHR1, CRLF3, CRTC3, CSNK1D, CSRNP1, CTSS, CTTNBP2NL, CUTC, CXCR5, CYP1B1, DACT1, DBNDD1, DCAF16, DCTN5, DENND4A, DEXI, DGCR6, DHCR24, DIP2B, DIPK1A, DKC1, DLG4,
DLL1, DMAC2L, DMXL2, DNAJB11, DNAJC14, DOLPP1, DONSON, DTX3, DUSP14, DYNC1LI2, E2F7, EDN1, EEF1AKMT1, EGR1, EGR3, EI24, ELOVL1, ELOVL6, ENO2, ENPP5, ENTR1, EPM2AIP1, EPOP, EPS15L1, ERBB2,
ERH, ERMP1, ERO1A, EXOC6, FAIM, FAM13B, FAM174B, FAM177A1, FAM76B, FANCG, FARP2, FASTKD3, FBXL8, FBXO10, FBXO33, FBXO46, FCER2, FEM1A, FGR, FIGNL1, FIZ1, FJX1, FNBP4, FNDC3B, FOXA3,
FUT4, FXYD5, GAL3ST4, GAP43, GAS2, GATAD2A, GBGT1, GBP1, GBP4, GFM2, GFOD2, GFPT1, GNS, GOLPH3L, GPER1, GPR137B, GPR146, GPR18, GPR55, GPT2, GPX7, GRAP, GRIA3, GSDMB, GTF2H3,
GYPC, H2AC6, HELLS, HERPUD1, HEY1, HGS, HIVEP1, HMGCS1, HPCAL1, HPS6, HSBP1, HSD17B7P2, HSP90B1, HSPA4L, HSPA5, IFNG, IGLL1, IL12A, IL17RB, IL21R, IL32, ILRUN, ING1, ING3, ING4,
INHBE, INKA1, INO80C, INPP5E, INSIG1, INSM1, INTS15, INTS6L, IQSEC1, IRAG2, IRF1, IRF8, ITGB5, ITK, JPT2, JTB, KARS1, KAT2B, KAT6B, KBTBD8, KCNH6, KCNMB2, KCTD11, KDELR2, KDM3A,
KDM5B, KIF7, KLHL36, KLK1, KMO, L3HYPDH, LANCL1, LANCL2, LARGE1, LARP7, LAT2, LAX1, LEMD2, LEMD3, LGALS14, LGMN, LHX2, LINC00158, LINC00174, LINC00426, LINC01102, LINC02900, LMAN2L, LMO3, LOC100133315,
LOC340357, LPIN1, LRIG2, LRRC56, LRRC8B, LSM8, LTA, LTA4H, LTB, LUZP1, LY96, LYRM2, MACC1, MACROH2A2, MAD2L1BP, MAF1, MAGED2, MAL, MANF, MAP4K1, MAPK8IP3, MAPKAPK5-AS1, MAT2A, MBTPS2, MED1,
MED17, MEI1, MESP1, METTL25, MGMT, MIR22HG, MLST8, MMACHC, MMGT1, MMP7, MNT, MORC3, MPHOSPH8, MPI, MRPL10, MRPL27, MRPL37, MRPS2, MT1A, MT1F, MT1X, MTA3, MTTP, MYBPH, MYO1D,
MYO5A, NAA80, NAP1L4, NASP, NCF4, NDRG4, NDUFB8, NEMP2, NETO2, NFKBIZ, NGRN, NIFK, NINJ2, NKG7, NPC2, NR2C2AP, NR2F6, NR3C2, NRDE2, NUCKS1, NUDCD1, ORC2, OSGEPL1, OST4, OSTM1,
OTUD4, P4HA2, P4HB, PAFAH1B1, PALS1, PARD6G, PARP15, PATE2, PATL1, PBX3, PDLIM5, PEX11A, PEX11B, PFKFB3, PGRMC2, PHLDA3, PHLPP2, PHTF1, PITPNB, PLAAT4, PLEKHA1, PLEKHH3, PLIN2, PLOD1, PLOD3,
PLP2, PLXNB1, POFUT4, POGLUT3, POLR1G, POLR2H, POMGNT1, POU2AF1, PPM1D, PPP1R11, PPP1R16B, PTAFR, PTGER2, PTGER4, PTPN2, PURB, PXT1, QRICH1, RAB20, RAB30, RAB43, RAB8A, RAB9A, RBCK1, RBM22,
RBM4B, RCAN1, RCC2, RDH13, REC8, REEP5, REXO1, RFC3, RGCC, RIMS3, RIPOR2, RLF, RLN1, RMDN3, RNASE6, RNASEL, RND3, RNF103, RNF126, RNF144A, RNGTT, RPGR, RPL17, RRAGD, RTKN,
RUNDC1, SAP18, SCAMP5, SCARB2, SDC1, SECISBP2, SEL1L3, SEMA4A, SEMA7A, SERINC2, SERINC3, SERPINB6, SERPINH1, SETBP1, SETMAR, SF1, SFXN2, SFXN3, SGPP1, SGSM2, SH2D3C, SH3BP1, SH3BP2, SIRAL2, SLAMF6,
SLC1A1, SLC25A19, SLC25A25-AS1, SLC25A4, SLC2A1, SLC30A1, SLC36A4, SLC38A1, SLC41A3, SLC4A5, SLC4A7, SLC7A7, SLC8A3, SMIM14, SMOX, SNAPC4, SNHG11, SNN, SNORA12, SNORD46, SNRNP40, SNTB1, SNX11, SNX17, SNX27,
SNX8, SPAG6, SPATS2, SPCS1, SPECC1, SPHK2, SPRYD7, SRF, SSRP1, ST3GAL2, ST6GAL1, ST6GALNAC4, STAC3, STARD3NL, STAT6, STX5, SYNE2, SYPL1, SZRD1, TALDO1, TATDN3, TC2N, TCF12, TCL1A, TEFM,
TERF2IP, THUMPD3, TLCD3A, TLE4, TMED9, TMEM120A, TMEM131L, TMEM158, TMEM164, TMEM187, TMEM205, TMEM214, TMEM45A, TMEM51, TMEM70, TMEM8B, TMOD1, TMPRSS3, TMT1A, TNF, TNFRSF10B, TNIP3, TNPO2, TNS3, TOLLIP,
TP53BP2, TP53I3, TPD52L2, TPGS2, TRAF1, TRAF6, TRANK1, TRAPPC5, TRAPPC6B, TRAPPC9, TRIAP1, TRIM21, TRIM26, TRIM31, TRMO, TRMT61A, TSPAN17, TSPAN31, TSPAN9, TTC13, TTC14, TTI1, TUBB6, TUBGCP5, TUG1,
TXNDC11, TYROBP, UBA5, UBALD2, UCHL1, UNC13C, UNC93B1, URM1, UVRAG, VGLL4, VPREB3, VPS37D, VPS45, VWCE, WARS1, WASHC5, WIPI1, WNT10A, WRAP53, XAF1, YEATS4, ZBTB39, ZCWPW1, ZDHHC21, ZMIZ2,
ZNF106, ZNF200, ZNF212, ZNF230, ZNF263, ZNF274, ZNF296, ZNF395, ZNF407-AS1, ZNF439, ZNF451, ZNF503, ZNF512B, ZNF518A, ZNF525, ZNF544, ZNF606, ZNF654, ZNF688, ZNF740, ZNF792, ZSCAN25, ZSCAN9, ZSWIM7, ZZZ3
